Organism: Homo sapiens
Source: ChEA3 benchmark signatures
Content: genes that go down after a single transcription factor is knocked out, knocked down or overexpressed (GEO study)

Genes (277):
ABCB1, ABLIM1, ABTB2, ADPRM, ANKRD36, ANO9, ANP32A-IT1, ARHGEF12, ARID5B, ARL4C, ARRDC3, ASB2, ATG2A, ATP10A, ATP6V1G1, ATP8A1, BACE2, BCL6, BTBD8, C3AR1, CA10, CABLES1, CAPG, CATSPERB, CCDC69,
CCDC88A, CCDC88C, CCL22, CCNI2, CCR2, CCR3, CD28, CD38, CD79B, CD84, CDCP1, CDKN1B, CEMIP2, CHD7, CHI3L1, CHKA, CHRNA6, CLEC2B, CLINT1, CLIP4, CNST, CRY1, CTBP1-DT, CTPS2, CTSL,
CXCR4, CYBB, CYBRD1, CYSLTR1, DCBLD1, DDIT3, DDIT4, DDX43, DEPDC7, DHRS3, DOCK7, DUSP16, DYNC2H1, EEIG1, EGLN3, EML4, EPAS1, EPB41, EPG5, EPHX4, ERC1, ERMN, ERN1, FAM209A, FAM209B,
FBN1, FBXO34, FOLH1, FOSL2, FOXP1, FZD3, GAB2, GABARAPL1, GALNT3, GLCE, GNAQ, GOLGA8A, GPAT3, GPCPD1, GPR155, GPR55, GYPC, H1-0, H1-1, HBP1, HEBP2, HILPDA, HIP1R, HLF, HNRNPLL,
HPGDS, HSD17B14, IDH2, IDO1, IFI27, IFNGR1, IL17RB, IL6ST, IL9R, INPP4B, IPCEF1, IRAK2, ITGA1, ITM2C, JAG1, JCHAIN, JMY, KCNA6, KDM7A, KLF3, KLHL24, KLRC4-KLRK1, KLRG1, LAIR1, LAMP3,
LAPTM4B, LGALS3BP, LGMN, LPCAT2, LPIN1, LPIN2, LPP, LRRC2, LRRC37A, LRRC37B, LYZ, LZTFL1, MADD, MAML3, MAP3K5, MARCHF3, MBOAT1, MCOLN3, MGAT5, MICU3, MIR15A, MIR29B2, MIR29C, MIR34A, MIR622,
MPP1, MPP7, MPZL2, MXI1, MYADM, NAA16, NCDN, NEK1, NEO1, NLRP2, NMT2, NMUR1, NPC1, NR1D2, NRIP1, NRIP3, OXNAD1, P2RX5, PALLD, PARVG, PBX4, PCNX1, PCNX2, PDCD4, PDE7B,
PDK1, PDLIM5, PDXDC2P, PER1, PFKFB2, PFKFB3, PGGHG, PHF12, PIK3IP1, PIK3R1, PITPNC1, PLA2G4A, PLAAT4, PLAC8, PLCL1, PLIN2, PSME4, PTBP2, PTPN13, PYHIN1, RAB11FIP4, RALGAPA2, RAPGEF2, RASGRF2, RASGRP4,
RBM47, RCAN3, RENBP, RGL1, RHBDD2, RORA, RPS6KA5, RRAGD, RTKN2, SCARNA8, SDCBP, SEPTIN9, SERINC5, SESN1, SESN3, SETD7, SGK3, SGTB, SLC2A14, SLC2A3, SLC43A1, SLC44A1, SLC51B, SLCO3A1, SMURF2,
SNORA50A, SNORA54, SNORD116-6, SNORD13P2, SNORD1A, SNORD56B, SNORD59A, SNORD59B, SNX24, SOD2, SORL1, SPOCK2, SPTBN1, ST7-OT3, STOM, SV2A, SWAP70, SYCP2, SYNE2, TAS2R19, TAS2R31, TAS2R45, TBL1X, TC2N, TCAF2,
TCN1, TCP11L2, TIMP1, TIPARP, TLCD5, TLR6, TNFAIP3, TNFSF8, TP53INP1, TPTE2, TSC22D3, TTC39C, TTC7B, UBASH3B, USP44, USP53, UTRN, XKR3, YPEL2, ZBTB16, ZDBF2, ZFP36L2, ZNF449, ZNF652, ZNF767P,
ZNF875, ZSCAN5B

Experiment: FOXP3 ACTIVATION HUMAN GSE41087 CREEDSID GENE 1054 DOWN
